Organism: Homo sapiens
Source: Enrichr library LINCS L1000 Chem Pert
Set type: genes differentially expressed after treatment with a drug or compound
Resource: https://clue.io/

Up-regulated or higher (69):
A2M, ADI1, AGAP1, AQP1, ATP9A, AZU1, BTG2, CA11, CCDC28A, CCND2, CD74, CD9, CEBPD, COL3A1, COL4A5, CXCR4, DENND1B, ECHDC2, EPHA4, ESR1, ETNPPL, FGFR2, FOLH1, FRY, FXR1,
GABARAPL1, GDPD5, GLUL, GNAL, GOLGB1, HPGD, HSD17B11, HSP90AB1, HSPA8, HSPD1, HSPH1, ITPKB, JADE2, KIZ, LMO3, MAOA, NELL2, NNMT, NNT, PCP4, PFDN5, PFKM, PIK3R3, PPL, PRG2,
PTOV1, PTPRN2, RAP1GAP, RCAN2, RGS2, SFTPA2, SLC2A10, SLPI, SNAP25, SPARCL1, SPP1, SYT1, TBC1D15, TNNT1, TSPAN13, TSPYL5, WFS1, YIPF3, YKT6

Down-regulated or lower (137):
- SOX9 (SRY-box transcription factor 9)
- SERPINB9 (serpin family B member 9)
- PDLIM2 (PDZ and LIM domain 2)
- IGFBP3 (insulin like growth factor binding protein 3)
- RBP1 (retinol binding protein 1)
- GRB10 (growth factor receptor bound protein 10)
- CYCS (cytochrome c, somatic)
- MAP1B (microtubule associated protein 1B)
- THBS1 (thrombospondin 1)
- TNFAIP2 (TNF alpha induced protein 2)
- KLF4 (KLF transcription factor 4)
- MCL1 (MCL1 apoptosis regulator, BCL2 family member)
- ID4 (inhibitor of DNA binding 4)
- CXCL8 (C-X-C motif chemokine ligand 8)
- ATF3 (activating transcription factor 3)
- KLF10 (KLF transcription factor 10)
- GEM (GTP binding protein overexpressed in skeletal muscle)
- LAPTM4B (lysosomal protein transmembrane 4 beta)
- CXCL12 (C-X-C motif chemokine ligand 12)
- UCHL1 (ubiquitin C-terminal hydrolase L1)
- ENO1 (enolase 1)
- POLD4 (DNA polymerase delta 4, accessory subunit)
- LMCD1 (LIM and cysteine rich domains 1)
- CCN1 (cellular communication network factor 1)
- CXCL14 (C-X-C motif chemokine ligand 14)
- TAGLN2 (transgelin 2)
- PFKP (phosphofructokinase, platelet)
- ARHGEF40 (Rho guanine nucleotide exchange factor 40)
- CRABP2 (cellular retinoic acid binding protein 2)
- PACSIN2 (protein kinase C and casein kinase substrate in neurons 2)
- COMP (cartilage oligomeric matrix protein)
- FABP7 (fatty acid binding protein 7)
- MAMLD1 (mastermind like domain containing 1)
- BNIP3 (BCL2 interacting protein 3)
- CALML5 (calmodulin like 5)
- TGFBI (transforming growth factor beta induced)
- G0S2 (G0/G1 switch 2)
- CYP1B1 (cytochrome P450 family 1 subfamily B member 1)
- INHBA (inhibin subunit beta A)
- ADAM12 (ADAM metallopeptidase domain 12)
- SOX4 (SRY-box transcription factor 4)
- BIRC3 (baculoviral IAP repeat containing 3)
- TNFRSF12A (TNF receptor superfamily member 12A)
- EPHB2 (EPH receptor B2)
- ATP5MC1 (ATP synthase membrane subunit c locus 1)
- KRT6B (keratin 6B)
- SFN (stratifin)
- MYBL1 (MYB proto-oncogene like 1)
- PDGFC (platelet derived growth factor C)
- JPT1 (Jupiter microtubule associated homolog 1)
- LOX (lysyl oxidase)
- AK4 (adenylate kinase 4)
- TM4SF1 (transmembrane 4 L six family member 1)
- SERPINE2 (serpin family E member 2)
- NPTX2 (neuronal pentraxin 2)
- ISG15 (ISG15 ubiquitin like modifier)
- CRISPLD2 (cysteine rich secretory protein LCCL domain containing 2)
- RRAS2 (RAS related 2)
- KLF6 (KLF transcription factor 6)
- IER2 (immediate early response 2)
- PLAT (plasminogen activator, tissue type)
- SERPINB2 (serpin family B member 2)
- RRS1 (regulator of ribosome synthesis 1)
- KHDRBS3 (KH RNA binding domain containing, signal transduction associated 3)
- EREG (epiregulin)
- PNMA1 (PNMA family member 1)
- STK10 (serine/threonine kinase 10)
- MARCKSL1 (MARCKS like 1)
- NID1 (nidogen 1)
- SERPINE1 (serpin family E member 1)
- RRAGD (Ras related GTP binding D)
- CEP170 (centrosomal protein 170)
- NFKBIA (NFKB inhibitor alpha)
- PTX3 (pentraxin 3)
- PPBP (pro-platelet basic protein)
- ALB (albumin)
- INSIG1 (insulin induced gene 1)
- KRT10 (keratin 10)
- TCTA (T cell leukemia translocation altered)
- CCL2 (C-C motif chemokine ligand 2)
- CDH2 (cadherin 2)
- CD24 (CD24 molecule)
- PLAU (plasminogen activator, urokinase)
- RRAD (RRAD, Ras related glycolysis inhibitor and calcium channel regulator)
- LIF (LIF interleukin 6 family cytokine)
- BIRC2 (baculoviral IAP repeat containing 2)
- ACOT9 (acyl-CoA thioesterase 9)
- CCN2 (cellular communication network factor 2)
- NRG1 (neuregulin 1)
- IER3 (immediate early response 3)
- MAP4K4 (mitogen-activated protein kinase kinase kinase kinase 4)
- HILPDA (hypoxia inducible lipid droplet associated)
- VCAN (versican)
- AREG (amphiregulin)
- EMP1 (epithelial membrane protein 1)
- DUSP5 (dual specificity phosphatase 5)
- HES1 (hes family bHLH transcription factor 1)
- TLE1 (TLE family member 1, transcriptional corepressor)
- PLK2 (polo like kinase 2)
- SNAI2 (snail family transcriptional repressor 2)
- PHLDA2 (pleckstrin homology like domain family A member 2)
- PGAM1 (phosphoglycerate mutase 1)
- BHLHE40 (basic helix-loop-helix family member e40)
- FABP5 (fatty acid binding protein 5)
- F2RL1 (F2R like trypsin receptor 1)
- S100A2 (S100 calcium binding protein A2)
- CFLAR (CASP8 and FADD like apoptosis regulator)
- RFTN1 (raftlin, lipid raft linker 1)
- SCD (stearoyl-CoA desaturase)
- ADM (adrenomedullin)
- KRT14 (keratin 14)
- ALDH1A3 (aldehyde dehydrogenase 1 family member A3)
- COL14A1 (collagen type XIV alpha 1 chain)
- ELK3 (ETS transcription factor ELK3)
- MYC (MYC proto-oncogene, bHLH transcription factor)
- MARCKS (myristoylated alanine rich protein kinase C substrate)
- TAX1BP3 (Tax1 binding protein 3)
- GATA6 (GATA binding protein 6)
- ACLY (ATP citrate lyase)
- EPHA2 (EPH receptor A2)
- IL32 (interleukin 32)
- TUBB2B (tubulin beta 2B class IIb)
- AKAP12 (A-kinase anchoring protein 12)
- JAG1 (jagged canonical Notch ligand 1)
- CNN3 (calponin 3)
- DSP (desmoplakin)
- FXYD2 (FXYD domain containing ion transport regulator 2)
- UPP1 (uridine phosphorylase 1)
- EGR3 (early growth response 3)
- DENND5A (DENN domain containing 5A)
- TUBB2A (tubulin beta 2A class IIa)
- CDA (cytidine deaminase)
- TNC (tenascin C)
- MSN (moesin)
- FOSL1 (FOS like 1, AP-1 transcription factor subunit)
- PHLDA1 (pleckstrin homology like domain family A member 1)
- CTNNAL1 (catenin alpha like 1)

Gene set: LJP005 HA1E 24H-NVP-AUY922-0.12
